Gene set: Tubulin inhibitor 6_A498
Species: Homo sapiens
Database: Harmonizome dataset Tahoe Therapeutics Tahoe 100M Perturbation Atlas
Description: Tubulin inhibitor 6 perturbation in A498 cell line (Tahoe Therapeutics)
Set type: drug perturbation
Association: gene-drug perturbation associations by differential expression of gene following drug perturbation
Measurement: gene expression by RNA-seq

Increased expression (100):
- GPC6 (glypican 6)
- ASPH (aspartate beta-hydroxylase)
- EXT1 (exostosin glycosyltransferase 1)
- FNDC3B (fibronectin type III domain containing 3B)
- HSPA5 (heat shock protein family A (Hsp70) member 5)
- MYH9 (myosin heavy chain 9)
- KCNMA1 (potassium calcium-activated channel subfamily M alpha 1)
- SPAG9 (sperm associated antigen 9)
- TRIO (trio Rho guanine nucleotide exchange factor)
- NAV2 (neuron navigator 2)
- FRMD4A (FERM domain containing 4A)
- PALM2AKAP2 (PALM2 and AKAP2 fusion)
- SPTBN1 (spectrin beta, non-erythrocytic 1)
- YWHAZ (tyrosine 3-monooxygenase/tryptophan 5-monooxygenase activation protein zeta)
- HIVEP2 (HIVEP zinc finger 2)
- PDLIM5 (PDZ and LIM domain 5)
- ZFAND3 (zinc finger AN1-type containing 3)
- SMAD3 (SMAD family member 3)
- ABTB2 (ankyrin repeat and BTB domain containing 2)
- SOD2 (superoxide dismutase 2)
- NAMPT (nicotinamide phosphoribosyltransferase)
- COG5 (component of oligomeric golgi complex 5)
- NRIP1 (nuclear receptor interacting protein 1)
- APP (amyloid beta precursor protein)
- AHNAK (AHNAK nucleoprotein)
- GFPT1 (glutamine--fructose-6-phosphate transaminase 1)
- FMNL2 (formin like 2)
- HSP90B1 (heat shock protein 90 beta family member 1)
- PTK2 (protein tyrosine kinase 2)
- RABGEF1 (RAB guanine nucleotide exchange factor 1)
- LPP (LIM domain containing preferred translocation partner in lipoma)
- RNF213 (ring finger protein 213)
- ATP13A3 (ATPase 13A3)
- UBA6 (ubiquitin like modifier activating enzyme 6)
- PLOD2 (procollagen-lysine,2-oxoglutarate 5-dioxygenase 2)
- JAK1 (Janus kinase 1)
- BIRC6 (baculoviral IAP repeat containing 6)
- SUCO (SUN domain containing ossification factor)
- ZCCHC7 (zinc finger CCHC-type containing 7)
- PTPRJ (protein tyrosine phosphatase receptor type J)
- DCBLD2 (discoidin, CUB and LCCL domain containing 2)
- MYOF (myoferlin)
- CALU (calumenin)
- CTBP2 (C-terminal binding protein 2)
- IQGAP1 (IQ motif containing GTPase activating protein 1)
- SEPTIN9 (septin 9)
- ZSWIM6 (zinc finger SWIM-type containing 6)
- VPS13B (vacuolar protein sorting 13 homolog B)
- DOCK5 (dedicator of cytokinesis 5)
- ARIH1 (ariadne RBR E3 ubiquitin protein ligase 1)
- RAI14 (retinoic acid induced 14)
- RAB10 (RAB10, member RAS oncogene family)
- ANXA5 (annexin A5)
- HNRNPA2B1 (heterogeneous nuclear ribonucleoprotein A2/B1)
- ANKRD17 (ankyrin repeat domain 17)
- ANKRD11 (ankyrin repeat domain 11)
- GLS2 (glutaminase 2)
- SEC24D (SEC24 homolog D, COPII component)
- CADM1 (cell adhesion molecule 1)
- STAT3 (signal transducer and activator of transcription 3)
- TPM3 (tropomyosin 3)
- CANX (calnexin)
- NUP98 (nucleoporin 98 and 96 precursor)
- SMG1 (SMG1 nonsense mediated mRNA decay associated PI3K related kinase)
- UBE2H (ubiquitin conjugating enzyme E2 H)
- TPST1 (tyrosylprotein sulfotransferase 1)
- TTC3 (tetratricopeptide repeat domain 3)
- SPATS2L (spermatogenesis associated serine rich 2 like)
- RPS6KC1 (ribosomal protein S6 kinase C1)
- NFE2L2 (NFE2 like bZIP transcription factor 2)
- ALCAM (activated leukocyte cell adhesion molecule)
- COG6 (component of oligomeric golgi complex 6)
- VCL (vinculin)
- MACF1 (microtubule actin crosslinking factor 1)
- UBQLN1 (ubiquilin 1)
- COPA (coat protein complex I subunit alpha)
- MBNL2 (muscleblind like splicing regulator 2)
- PRKCA (protein kinase C alpha)
- PMM2 (phosphomannomutase 2)
- INTS6 (integrator complex subunit 6)
- ECPAS (Ecm29 proteasome adaptor and scaffold)
- PLEC (plectin)
- LHFPL2 (LHFPL tetraspan subfamily member 2)
- SEC31A (SEC31 homolog A, COPII component)
- HELZ (helicase with zinc finger)
- KYNU (kynureninase)
- SHB (SH2 domain containing adaptor protein B)
- RAB1A (RAB1A, member RAS oncogene family)
- SERPINE1 (serpin family E member 1)
- MARCHF6 (membrane associated ring-CH-type finger 6)
- EIF2AK3 (eukaryotic translation initiation factor 2 alpha kinase 3)
- COL4A2 (collagen type IV alpha 2 chain)
- UBAP2 (ubiquitin associated protein 2)
- YWHAQ (tyrosine 3-monooxygenase/tryptophan 5-monooxygenase activation protein theta)
- GOLGB1 (golgin B1)
- ANKRD33B (ankyrin repeat domain 33B)
- CRIM1 (cysteine rich transmembrane BMP regulator 1)
- SLC41A2 (solute carrier family 41 member 2)
- MX1 (MX dynamin like GTPase 1)
- ELOVL5 (ELOVL fatty acid elongase 5)

Decreased expression (100):
VIM, RPS6, FTL, RPS8, RPL35A, MT2A, RPL37A, GAPDH, TPT1, SPARC, RPLP2, RPL28, PTMA, HSPB1, RPL23, RPS27A, RPS12, RPS19, RPS13, RPL12, POTEF, RPLP1, EIF1, RPL26, TMSB10,
ZFP36L1, RPS24, FTH1, B2M, RPS27, CTSD, PFN1, RPL31, RPS3, AKR1B1, RPL34, RPL36A, CCL2, RPL9, RPS20, RPS14, RPL7A, PLIN2, RPS23, COX4I1, HLA-B, UQCRB, RPL35, RPL37, RPL36,
RPS16, S100A9, RPS25, RPS17, LITAF, RPL19, RPS21, RPL38, RPL11, LGALS1, RACK1, RPS11, RPS29, RPL30, RPLP0, TPM1, RPS15, RPL8, RPL18, S100A11, RPS2, RPS5, RPL27A, IFITM3, S100A10,
RPL5, TOMM7, VDAC1, GDF15, HMGA1, IFI6, TUBB4B, MGST1, PKM, G0S2, RPL27, HMGB1, TOP2A, POMP, HLA-A, DSTN, RPL13A, MKNK2, RPL15, TUBA1B, ARL6IP1, KRT10, EIF5B, RPL10A, CXCL3
